Organism: Homo sapiens
Source: Harmonizome dataset Tahoe Therapeutics Tahoe 100M Perturbation Atlas
Set type: drug perturbation
Association: gene-drug perturbation associations by differential expression of gene following drug perturbation
Measurement: gene expression by RNA-seq

Increased expression (100):
FMNL2, CD44, ZSWIM6, AKAP12, GBE1, INTS6, WWOX, VMP1, GPHN, RERE, HERC4, ZC3H12B, HIVEP2, BICD1, EXT1, SMAD3, CDK6, UACA, SH3KBP1, EGFR, RPS6, ERC2, ATXN1, GLS2, ATXN2,
ATP2B1, RPL23, AEBP2, RANBP17, BDP1, PPP1R12A, TOM1L2, NLK, PIAS1, RPS19, SHTN1, RPLP2, BZW1, ARB2A, KIF1B, SATB2, RAD51B, FCHO2, ELOF1, DDX10, TJP1, ATP2B4, HYCC1, PTEN, CMSS1,
SIK3, GMDS, PTPN14, OGA, RSAD2, KDM6A, REV3L, EEF2, NAALADL2, EFL1, KDM2A, LUC7L3, DENND1A, LPP, ITFG1, STC1, PMEPA1, UBAP2, PACS1, RASAL2, SPIDR, MEMO1, OXSR1, SIPA1L1, SUMF1,
NBEA, MAP3K20, CLASP2, ZBTB44, TSC22D2, PRSS23, PCNX4, PTK2, SMARCC1, ATP1B3, TEAD1, IQCJ-SCHIP1, DNM1L, XPO6, STK24, TTC3, NALF1, TPI1, RCOR1, PRELID2, CCDC91, GSK3B, ZNF254, RAPGEF6, OGDH

Decreased expression (100):
- HSP90B1 (heat shock protein 90 beta family member 1)
- IGFBP3 (insulin like growth factor binding protein 3)
- GAPDH (glyceraldehyde-3-phosphate dehydrogenase)
- LDHA (lactate dehydrogenase A)
- TPT1 (tumor protein, translationally-controlled 1)
- TAF1D (TATA-box binding protein associated factor, RNA polymerase I subunit D)
- PABPC1 (poly(A) binding protein cytoplasmic 1)
- CENPF (centromere protein F)
- PNRC1 (proline rich nuclear receptor coactivator 1)
- AHNAK (AHNAK nucleoprotein)
- RBM39 (RNA binding motif protein 39)
- HSPA5 (heat shock protein family A (Hsp70) member 5)
- NUP58 (nucleoporin 58)
- GOLGA4 (golgin A4)
- NGLY1 (N-glycanase 1)
- PGK1 (phosphoglycerate kinase 1)
- POLR2A (RNA polymerase II subunit A)
- YBX3 (Y-box binding protein 3)
- TM4SF1 (transmembrane 4 L six family member 1)
- GNAS (GNAS complex locus)
- SEMA4B (semaphorin 4B)
- VIM (vimentin)
- TPX2 (TPX2 microtubule nucleation factor)
- CANX (calnexin)
- TOP2A (DNA topoisomerase II alpha)
- P4HA1 (prolyl 4-hydroxylase subunit alpha 1)
- TAS2R14 (taste 2 receptor member 14)
- DNER (delta/notch like EGF repeat containing)
- PTMA (prothymosin alpha)
- TMEM123 (transmembrane protein 123)
- ATP13A3 (ATPase 13A3)
- PYGL (glycogen phosphorylase L)
- SERPINE2 (serpin family E member 2)
- ERBIN (erbb2 interacting protein)
- CBFA2T2 (CBFA2/RUNX1 partner transcriptional co-repressor 2)
- HSP90AA1 (heat shock protein 90 alpha family class A member 1)
- MACF1 (microtubule actin crosslinking factor 1)
- CTNNB1 (catenin beta 1)
- SQSTM1 (sequestosome 1)
- CHD1 (chromodomain helicase DNA binding protein 1)
- TPM4 (tropomyosin 4)
- HILPDA (hypoxia inducible lipid droplet associated)
- SDC4 (syndecan 4)
- ANLN (anillin, actin binding protein)
- LRRFIP1 (LRR binding FLII interacting protein 1)
- ANKRD28 (ankyrin repeat domain 28)
- CAVIN1 (caveolae associated protein 1)
- UBR5 (ubiquitin protein ligase E3 component n-recognin 5)
- DYNC1H1 (dynein cytoplasmic 1 heavy chain 1)
- MKI67 (marker of proliferation Ki-67)
- SPAG9 (sperm associated antigen 9)
- HLA-C (major histocompatibility complex, class I, C)
- ANXA2 (annexin A2)
- KIF5B (kinesin family member 5B)
- CNOT2 (CCR4-NOT transcription complex subunit 2)
- NIPBL (NIPBL cohesin loading factor)
- WDR45B (WD repeat domain 45B)
- RPL26 (ribosomal protein L26)
- RSRC1 (arginine and serine rich coiled-coil 1)
- TNIP1 (TNFAIP3 interacting protein 1)
- HOOK2 (hook microtubule tethering protein 2)
- LMAN1 (lectin, mannose binding 1)
- HNRNPA2B1 (heterogeneous nuclear ribonucleoprotein A2/B1)
- IGF2BP3 (insulin like growth factor 2 mRNA binding protein 3)
- FRYL (FRY like transcription coactivator)
- PAFAH1B1 (platelet activating factor acetylhydrolase 1b regulatory subunit 1)
- NDRG1 (N-myc downstream regulated 1)
- RBMS3 (RNA binding motif single stranded interacting protein 3)
- NUCKS1 (nuclear casein kinase and cyclin dependent kinase substrate 1)
- TAF7 (TATA-box binding protein associated factor 7)
- LRRC49 (leucine rich repeat containing 49)
- EIF4G2 (eukaryotic translation initiation factor 4 gamma 2)
- CEP170 (centrosomal protein 170)
- ASPM (assembly factor for spindle microtubules)
- SRRM2 (serine/arginine repetitive matrix 2)
- SETD5 (SET domain containing 5)
- PPFIA1 (PPFI scaffold protein A1)
- CKAP2 (cytoskeleton associated protein 2)
- LOC112694756 (uncharaterized LOC112694756)
- SMC4 (structural maintenance of chromosomes 4)
- SCD (stearoyl-CoA desaturase)
- COPB1 (coat protein complex I subunit beta 1)
- BOD1L1 (biorientation of chromosomes in cell division 1 like 1)
- UBR4 (ubiquitin protein ligase E3 component n-recognin 4)
- RPL31 (ribosomal protein L31)
- PSMA7 (proteasome 20S subunit alpha 7)
- SEC13 (SEC13 homolog, nuclear pore and COPII component)
- UBB (ubiquitin B)
- DOCK4 (dedicator of cytokinesis 4)
- DSCAM (DS cell adhesion molecule)
- PANX1 (pannexin 1)
- BASP1 (brain abundant membrane attached signal protein 1)
- HLA-E (major histocompatibility complex, class I, E)
- RPS25 (ribosomal protein S25)
- FXR1 (FMR1 autosomal homolog 1)
- SOD2 (superoxide dismutase 2)
- GPC6 (glypican 6)
- SPTBN1 (spectrin beta, non-erythrocytic 1)
- XRN2 (5'-3' exoribonuclease 2)
- HM13 (histocompatibility minor 13)

Gene set: Trimetrexate_SW 1271
Trimetrexate perturbation in SW 1271 cell line (Tahoe Therapeutics)
